Organism: Homo sapiens
Source: Enrichr library LINCS L1000 Chem Pert Consensus Sigs
Set type: genes differentially expressed after treatment with a drug or compound
Resource: https://maayanlab.cloud/sigcom-lincs/#/Download

Up-regulated or higher (247):
C1QA, PCDH8, COL4A3, ITM2C, MAGEA12, DPYSL3, SEMA6A, CPS1, ZDHHC13, NUP107, TNFRSF17, BARD1, INTS3, FGFR2, DHRS2, ZNF232, CKS2, DOCK9, GNE, INHBB, S100P, VPS28, BAALC, MRE11, MFAP4,
PRPS2, CYP26B1, GABRE, PI3, NRCAM, RUFY2, MINK1, MRPS2, MAGEA1, THAP11, PIM2, DPY19L1, IFT25, SYNM, ACD, LPIN2, HNRNPA2B1, PPP1R13B, KIF14, NR2F6, ATAD2, ZC2HC1A, TRIM29, IGFBP4, COL6A2,
ZC3HAV1, CTNND2, S100A10, RIOX2, FASTKD3, FSTL1, JAM2, TMEM176B, CDC14B, LONP2, CDO1, MZB1, GRK5, BGN, MRTFB, SIRT3, SOCS1, PON2, IFI44L, TMEM97, TCIM, NFIB, MMP2, TUBB4B, PBK,
CCNE2, CYCS, PAN2, SHCBP1, MAP3K5, SLN, HAUS3, MYBPC1, DNA2, CEACAM7, TMEM100, POU2AF1, COL5A2, LPCAT1, ZFC3H1, TIMP1, LAMA5, CKLF, PUDP, IGFBP5, CDKN3, PRSS3, SLPI, GSTM3, PLEKHM1,
DNAJC15, HOPX, IGHMBP2, ADIRF, OGT, COL3A1, DAZAP1, CD99, EXOSC10, IL13RA2, ARMCX6, CTNND1, MNS1, TGDS, SLCO4A1, TM4SF4, DPYSL2, DNAJC12, OAS1, AQP3, SKP2, MATN2, NELFB, TMSB15A, DMTF1,
TMEM267, COL16A1, ANKRD10, FCGBP, GOLGA8A, SLC25A15, PWWP3A, DIO2, NSD2, TEX30, DUOX2, JCHAIN, ARNT2, CCL19, FASN, CHN1, THYN1, PDZRN3, MCM5, CDH11, ARMCX3, RRM2, RPA3, UBA1, LY96,
DAP, CCT5, COMMD8, CASP10, CHRM3, NOTCH2NLA, IFI44, SUB1, ASS1, TNFAIP2, NEK3, PPFIBP2, BABAM1, CHI3L1, CPE, JPT1, NDUFS6, MAGEA6, DROSHA, AURKB, METTL18, SNRPG, PSMB3, PPIF, RPIA,
CRIP1, COL1A2, CDC25B, SOHLH2, COL6A1, ALG5, MAGEA3, E2F8, PSMA4, GATM, CDC7, HMGCS1, NFATC3, INSIG1, SPC25, PARP2, STAB1, CD40, FOXG1, IMPA2, GOLM1, AKR1B10, TIMM17B, PFDN4, CRYBG3,
PKIA, PLCXD1, CEACAM5, KRT8, HSPH1, RBM47, ABCC3, DDR2, ZNF217, CTSC, MUC5B, SLC12A2, TCF4, SLC2A10, NKTR, SEC16A, GCNT3, RBM26, PSIP1, GTSE1, LYZ, ATP9A, IL17RB, CCNF, COL6A3,
TSPAN8, NAE1, ABHD3, CYP3A5, MCM4, LUM, GNG11, SPINK1, KDM6A, PTPN13, NUSAP1, ISG15, PPP1R3C, PAPSS2, CCND2, NUP85, ATF5, C7, ID1, SLC20A1, GOLT1B, MCUB

Down-regulated or lower (248):
ABCB1, ACSL1, ACSL5, ADAMTS1, AGPS, AGTR1, AK4, AKIRIN1, ALCAM, ALDH1A3, ANPEP, APOB, APOC2, APOD, APOM, AQP9, AREG, ARG1, ARL6IP5, ASAP2, ATP6V0E2, AZGP1, AZU1, BBX, BCL2L13,
BIK, BPHL, BPI, BTG1, BTG2, CALB1, CAPN3, CCN2, CCNB1IP1, CD164, CD36, CD59, CD74, CD9, CDCP1, CDH1, CDH3, CDK18, CDK19, CEACAM1, CEACAM8, CFB, CIAO3, CLC, COQ8A,
COTL1, CPM, CRABP2, CRISP3, CRYBG1, CRYM, CST7, CSTA, CTSB, CTSG, CXCL1, CXCL8, CYP1A1, CYP1B1, DACH1, DEFA4, DPEP1, DSP, DUSP1, EEF1D, EGR3, EIF3E, EIF3F, EIF3L, EIF4B,
EIF5A, ELANE, ELOVL5, EMP1, EPHB2, EPHX1, ERBB4, EREG, EXPH5, F12, FABP6, FAM171A1, FAM8A1, FCER1G, FCN1, FGF9, FOLR1, FOSB, FOSL1, FOSL2, GADD45B, GATA3, GBE1, GJB1, GNAI1,
GPATCH8, GPM6B, GPX3, GRIA2, GSN, HACD1, HBB, HECA, HIGD2A, HLA-DQA1, HLA-E, HMOX1, HOXB2, ICAM1, IGFBP2, IGLL1, IKZF1, IMPDH2, ITGA5, ITGAM, JAG1, KANK1, KDM5D, KLK3, KLK6,
KLRK1, KRT23, LAPTM4B, LGALS9, LGR5, LOX, LRRC8D, LSR, LTA4H, LTF, LYN, MAFF, MBP, MCOLN1, MMP8, MNDA, MOAP1, MPZL2, MS4A3, MYB, MYH9, MYLIP, MYO5A, MYT1L, NCOA4,
NEFM, NFIL3, NOP53, NR1H2, NR3C1, NR4A2, NR4A3, NRGN, NT5E, OAT, P2RX4, PALMD, PDE4B, PENK, PHACTR1, PHB2, PHLDA1, PHLDA2, PLAUR, PLEKHA1, PLIN3, PNKP, PPP1R15A, PRAME, PRG2,
PRKCH, PRR7, PRSS21, PRTN3, PSAP, PSTPIP2, PTDSS1, PTPRE, PUF60, QDPR, RARRES1, RCAN1, RELA, RGCC, RIOK3, RNASE2, RNASE3, RPL14, RPS4Y1, RPS5, S100A12, S100A8, SAT1, SELL, SERPINA3,
SERPINB2, SERPINI1, SFRP1, SH3YL1, SLC26A2, SLC2A3, SLC4A1, SLC4A4, SLC5A6, SNAP25, SNCA, SORBS1, SORBS2, SOX17, SPOCK1, STAT3, STIMATE, STMN2, SYT1, TAC1, TACSTD2, TARBP1, TBC1D9, TES, TEX2,
TGFA, TGFBR2, THBS1, TMEM158, TMEM45A, TNFAIP3, TNFRSF12A, TNFSF10, TOMM20, TPD52L1, TPST2, TRAF3IP2, TUBB2A, VAT1, VSNL1, WFDC2, XCL1, YPEL5, ZMAT3, ZNF394, ZNF430, ZNF586, ZNF91

Set: EMF-BCA1-64
